Organism: Homo sapiens
Source: Enrichr library LINCS L1000 Chem Pert Consensus Sigs
Set type: genes differentially expressed after treatment with a drug or compound
Resource: https://maayanlab.cloud/sigcom-lincs/#/Download

Up-regulated or higher (249):
OSTF1, APOA1, LMNB1, TFF1, L1TD1, PLSCR1, ANXA1, DKK1, PLN, KRT19, CENPE, DAZAP2, GSTA1, IGFBP5, APOB, PRKAR2B, NR2F6, MRTFB, GYPC, MDK, GPM6B, POT1, HAT1, LDB2, CHMP2B,
CLDN8, APOC3, SH3BGR, SMAD3, MOCS2, DIAPH2, ACLY, NDUFB5, MYD88, TUBA1A, ADK, CRIP1, ACAT2, RNASE6, NANOG, TPBG, MRPL22, SOX9, ST3GAL6, LAMP3, PBK, PSMA6, FABP7, TDP1, HEY1,
FGF13, AFP, NTS, TDP2, ATP1A2, YWHAZ, CHMP6, DPM1, AP1S2, ITGAE, HSPA8, RPA3, NRN1, ZNF331, SFRP1, ABHD6, NUDT11, CXCL12, SELENOT, CEACAM6, PDE4B, AK4, SET, PRPF4, NETO2,
MRPS33, LYRM2, PRSS3, LYN, RMI1, LIN28A, SLC2A5, GSTM3, SERPINB9, LYZ, RGS1, MGAT4A, EFCAB11, SPA17, PPARG, RSL24D1, DOCK4, HMGN1, BCAS2, DCK, TPX2, ACKR3, PKIA, RPF1, FCGBP,
PEX2, PLP1, ANXA6, COMMD8, AURKA, EAPP, CA2, YIPF5, EGLN3, TMSB15A, ADD3, PSMD10, SLC2A3, ABCC5, PSMD6, FOXG1, TUBB2A, PFDN5, CDC20, PPP6C, COMMD10, PEG3, PLK1, RCHY1, CCNC,
PTX3, UGT2B28, WSB2, GATM, HIC2, IFI44, LTF, RMND1, MAN1C1, PHYH, NDUFAB1, KIF14, PI3, TTK, RAP2C, MUC5AC, ZNF207, ENPP1, TMEM38B, CNN1, SYNM, HLTF, MRPL39, ATP5F1C, SELE,
TFRC, ZNF107, NEDD4, TFAP2C, RIDA, SCD5, NRGN, PROM1, EIF2S3, ZBTB18, EZR, TSPYL5, HMMR, KIF20A, CDC42, COL5A2, REG1A, CCNG1, COPS4, MCTS1, DLD, ABCG2, CSRP2, ACTC1, FAM107A,
CD93, GJA1, MAPK6, POLE3, RPL26L1, HILPDA, ZNF91, CARMIL1, SORL1, SCP2, PFKL, SNRPB, CDH1, ARHGAP15, RGCC, MAPKAP1, CD200, NKX3-1, GSTO1, CD99, ACTG2, OLFML3, CYB5R4, FAR2, SPARCL1,
PUDP, DEPTOR, SUMO3, ENY2, GPR183, PDZRN3, APOA2, TPK1, SMYD2, COL1A2, EREG, GALC, RPS26, PEX11A, OXA1L, EIF5A, SLC4A4, DNAJB6, F13A1, MAD2L1, AREG, COL6A1, MMD, CD53, ARPP19,
IDH2, GPRC5B, SAMSN1, TBC1D1, ANKRD46, CPA3, MGP, SLN, MAPRE1, STC2, ZG16, PLA2G2A, MARCKSL1, SQOR, ZNF423, SERPINB1, ACTA2, ACTB, TFF2, TYRP1, PRKAG2, DET1, DCPH1, TFF3

Down-regulated or lower (248):
ABCA2 ABHD4 ABLIM1 ACSL1 ACTN4 ADGRE5 AGRN AHNAK2 AIM2 AKR1B1 AKR1C1 AKR1C2 AKR7A2 AKR7A3 ALDH3A2 ALOX5 AOX1 AQP3 ARG2 ASNS ATP6V0A1 ATP9A B4GALT5 BANK1 BASP1
BCAM BCL2L1 BHLHE41 BHMT2 BSG BST2 C1QA C1QB C1S CARS2 CCL19 CCL20 CD320 CD55 CDH6 CDIPT CDK19 CDR2L CEMIP CEMIP2 CFB CHGB CHI3L1 CLIC5 COL4A3
COL9A2 COMT COPS7A CTBP2 CXADR CXCL13 CYP1B1 DDIT4 DHCR24 DNAJB2 DNAJC10 DNAJC12 DNM1L DPM3 DUSP5 ECM1 EGFL6 EIF1AY EIF2AK1 EIF3B EIF4G3 EMX2 ENAH EPHX1 EXOC7
EXPH5 EXT1 FBXO21 FOLR1 FZD10 GALNT14 GAREM1 GDF15 GNAI1 GPATCH8 GPNMB GRIA2 GSTT1 HMOX1 HOXB2 HOXB6 IFI27 IFRD2 IGF1 IGFBP2 IL32 IPO13 IRS2 ITGA3 ITGB1BP1
ITGBL1 ITPR3 KAZN KDM5D KLHDC10 KLK5 KRT18 KRT7 L1CAM LAMB3 LAMP1 LAT2 LCN2 LGALS3BP LGR5 LIMCH1 LONP1 LPCAT1 LTBR MAGEA4 MAMLD1 MAOA MAP4K1 MAP4K5 MAST2
MEIS1 MET MICAL3 MICALL2 MMP7 MNAT1 MSLN MT1E MT1G MT1H MT1HL1 MT1X MVP MYH10 MYO1D NBL1 NDRG1 NEFH NFATC3 NOTCH2 NR2F1 NR2F2 NUP85 NUPR1 NVL
OSBPL10 OSMR PACSIN2 PAM PAWR PCDH9 PDE1A PDZD8 PEG10 PERP PFKM PGAM1 PIEZO1 PIEZO2 PKP4 PLEKHM1 PLPP2 PLXNB2 PNOC POR POU2AF1 PPL PRKAR1A PRKCZ PSAT1
PSMB8 PTGES QPCT RARRES2 RBCK1 RCN1 RELB RERE REXO2 RHOB RND3 RNF144A RNF43 RPS4Y1 RPS6KA2 RRBP1 S100A11 S100P SCEL SCG5 SCPEP1 SEL1L3 SEMA3C SERPING1 SFTPB
SIDT2 SIX1 SLC1A5 SLC30A1 SLC34A2 SLC38A1 SLC38A10 SLC3A2 SLC7A1 SLPI SMARCC2 SMPDL3B SNX1 SORBS2 SPEN SPOCK1 SPOCK2 SPP1 SQSTM1 SULT1C2 SUN1 SUPT5H SUPV3L1 SYBU TACC2
TACSTD2 TAP1 TGFA TGOLN2 TIMP1 TLE2 TLN1 TLR4 TMEM147 TNFRSF1A TNS1 TRAPPC3 TRIB3 TRIM8 WDR13 WNK1 WT1 YBX3 ZBED2 ZBTB20 ZFHX3 ZFP36L1 ZMYM2

Set: Olmesartan-Medoxomil
